# LJP006 MCF10A 24H-PD-0325901-10

Organism: Homo sapiens
Source: Enrichr library LINCS L1000 Chem Pert
Set type: genes differentially expressed after treatment with a drug or compound
Resource: https://clue.io/

Up-regulated or higher (99):
ABHD4, ACKR3, ADH1B, ALDH2, ANGPTL2, ASPN, BLVRB, C11orf71, C1R, C1S, C3, CAPN1, CBLB, CD14, CFB, CFD, COL4A5, CP, CREB1, CYP2B7P, CYP4B1, DCN, DEFB1, DEPP1, DSP,
EFEMP1, EFNA1, EGLN3, EPHX1, F13A1, FBLN1, FEZ1, FOSL2, GATA3, GLUL, GPM6B, GPX3, GSN, H1-2, H2AC6, H2BC12, H3C10, HCAR3, HLA-B, HLA-DQA1, HLA-E, IFI27, IFITM1, IGFBP3, ISG15,
ITGB4, KRT13, KRT14, KRT4, KRT6A, KYNU, LCN2, MAF, MATN2, MTSS1, MUC1, MXRA5, NAMPT, NR3C1, OLFML2A, OPTN, P4HTM, PDGFD, PDGFRA, PINK1, PPL, PTGES, PTGS1, PYCARD, RASGRP1,
RGS2, S100A7, SCGB1A1, SCPEP1, SELENOP, SERPINF1, SLC16A7, SLC2A1, SLC6A8, SOD2, SPINT1, SULF1, SULT1A1, SYNE2, TFAP2A, TM7SF2, TMEM45A, TNS1, TRIM29, TSC22D3, VTCN1, WFDC2, XIST, YPEL5

Down-regulated or lower (149):
- LIG1 (DNA ligase 1)
- RFC4 (replication factor C subunit 4)
- PARP2 (poly(ADP-ribose) polymerase 2)
- FANCI (FA complementation group I)
- MKI67 (marker of proliferation Ki-67)
- PSAT1 (phosphoserine aminotransferase 1)
- PHLDA1 (pleckstrin homology like domain family A member 1)
- PRC1 (protein regulator of cytokinesis 1)
- CKS1B (CDC28 protein kinase regulatory subunit 1B)
- DDAH1 (dimethylarginine dimethylaminohydrolase 1)
- APOBEC3B (apolipoprotein B mRNA editing enzyme catalytic subunit 3B)
- TM4SF1 (transmembrane 4 L six family member 1)
- NCAPG (non-SMC condensin I complex subunit G)
- CCNB2 (cyclin B2)
- KIF18B (kinesin family member 18B)
- TPRKB (TP53RK binding protein)
- ALDH1A3 (aldehyde dehydrogenase 1 family member A3)
- HJURP (Holliday junction recognition protein)
- MCM3 (minichromosome maintenance complex component 3)
- ZWINT (ZW10 interacting kinetochore protein)
- MCM7 (minichromosome maintenance complex component 7)
- KIF23 (kinesin family member 23)
- CDC20 (cell division cycle 20)
- RAD51AP1 (RAD51 associated protein 1)
- TRMT5 (tRNA methyltransferase 5)
- PTPRN2 (protein tyrosine phosphatase receptor type N2)
- TMEM97 (transmembrane protein 97)
- DUSP4 (dual specificity phosphatase 4)
- ANXA1 (annexin A1)
- RACGAP1 (Rac GTPase activating protein 1)
- TTK (TTK protein kinase)
- SPC25 (SPC25 component of NDC80 kinetochore complex)
- HMGB2 (high mobility group box 2)
- ASF1B (anti-silencing function 1B histone chaperone)
- PHGDH (phosphoglycerate dehydrogenase)
- BIRC5 (baculoviral IAP repeat containing 5)
- ANP32E (acidic nuclear phosphoprotein 32 family member E)
- CSE1L (chromosome segregation 1 like)
- ANXA3 (annexin A3)
- MCM4 (minichromosome maintenance complex component 4)
- PTTG1 (PTTG1 regulator of sister chromatid separation, securin)
- CDC25B (cell division cycle 25B)
- ASPM (assembly factor for spindle microtubules)
- MCM5 (minichromosome maintenance complex component 5)
- MYBL2 (MYB proto-oncogene like 2)
- MELK (maternal embryonic leucine zipper kinase)
- SNAP25 (synaptosome associated protein 25)
- RFC2 (replication factor C subunit 2)
- ANPEP (alanyl aminopeptidase, membrane)
- TSPAN8 (tetraspanin 8)
- CDCA8 (cell division cycle associated 8)
- ATAD2 (ATPase family AAA domain containing 2)
- STEAP1 (STEAP family member 1)
- LMNB1 (lamin B1)
- DBF4 (DBF4-CDC7 kinase regulatory subunit)
- HNRNPD (heterogeneous nuclear ribonucleoprotein D)
- EIF4EBP1 (eukaryotic translation initiation factor 4E binding protein 1)
- CDK1 (cyclin dependent kinase 1)
- SPRY2 (sprouty RTK signaling antagonist 2)
- TOMM34 (translocase of outer mitochondrial membrane 34)
- EXO1 (exonuclease 1)
- HMMR (hyaluronan mediated motility receptor)
- GINS2 (GINS complex subunit 2)
- KIF14 (kinesin family member 14)
- TYMS (thymidylate synthetase)
- CDC25A (cell division cycle 25A)
- IER3 (immediate early response 3)
- DCK (deoxycytidine kinase)
- ZDHHC6 (zDHHC palmitoyltransferase 6)
- MCM6 (minichromosome maintenance complex component 6)
- DDX3Y (DEAD-box helicase 3 Y-linked)
- USP1 (ubiquitin specific peptidase 1)
- FABP5 (fatty acid binding protein 5)
- CCND1 (cyclin D1)
- SLC20A1 (solute carrier family 20 member 1)
- SUV39H1 (SUV39H1 histone lysine methyltransferase)
- UBE2S (ubiquitin conjugating enzyme E2 S)
- PHLDA2 (pleckstrin homology like domain family A member 2)
- PLK1 (polo like kinase 1)
- VRK1 (VRK serine/threonine kinase 1)
- MALL (mal, T cell differentiation protein like)
- PCNA (proliferating cell nuclear antigen)
- FOSL1 (FOS like 1, AP-1 transcription factor subunit)
- COTL1 (coactosin like F-actin binding protein 1)
- H4C3 (H4 clustered histone 3)
- RRM2 (ribonucleotide reductase regulatory subunit M2)
- NFIB (nuclear factor I B)
- TRIP13 (thyroid hormone receptor interactor 13)
- NEK2 (NIMA related kinase 2)
- GTSE1 (G2 and S-phase expressed 1)
- UBE2C (ubiquitin conjugating enzyme E2 C)
- BUB1 (BUB1 mitotic checkpoint serine/threonine kinase)
- CENPN (centromere protein N)
- EFHD2 (EF-hand domain family member D2)
- RFC3 (replication factor C subunit 3)
- CEP55 (centrosomal protein 55)
- CENPU (centromere protein U)
- DTL (denticleless E3 ubiquitin protein ligase adapter)
- SMC4 (structural maintenance of chromosomes 4)
- EZH2 (enhancer of zeste 2 polycomb repressive complex 2 subunit)
- CCNA2 (cyclin A2)
- MPO (myeloperoxidase)
- SERPINE2 (serpin family E member 2)
- LBR (lamin B receptor)
- TMPO (thymopoietin)
- CENPF (centromere protein F)
- FEN1 (flap structure-specific endonuclease 1)
- DUSP6 (dual specificity phosphatase 6)
- PCLAF (PCNA clamp associated factor)
- ECT2 (epithelial cell transforming 2)
- SRM (spermidine synthase)
- DEPDC1 (DEP domain containing 1)
- DLGAP5 (DLG associated protein 5)
- AURKA (aurora kinase A)
- NDC80 (NDC80 kinetochore complex component)
- CENPA (centromere protein A)
- TACC3 (transforming acidic coiled-coil containing protein 3)
- STMN1 (stathmin 1)
- EXOSC8 (exosome component 8)
- NOP56 (NOP56 ribonucleoprotein)
- SEPTIN11 (septin 11)
- NAV3 (neuron navigator 3)
- CCK (cholecystokinin)
- UAP1 (UDP-N-acetylglucosamine pyrophosphorylase 1)
- KIF11 (kinesin family member 11)
- CHEK2 (checkpoint kinase 2)
- CKS2 (CDC28 protein kinase regulatory subunit 2)
- FOXM1 (forkhead box M1)
- CXCL1 (C-X-C motif chemokine ligand 1)
- MMP9 (matrix metallopeptidase 9)
- MAD2L1 (mitotic arrest deficient 2 like 1)
- GINS1 (GINS complex subunit 1)
- MCM10 (minichromosome maintenance 10 replication initiation factor)
- KIF20A (kinesin family member 20A)
- CDCA3 (cell division cycle associated 3)
- EPCAM (epithelial cell adhesion molecule)
- NPY (neuropeptide Y)
- POLE2 (DNA polymerase epsilon 2, accessory subunit)
- TPX2 (TPX2 microtubule nucleation factor)
- CDKN3 (cyclin dependent kinase inhibitor 3)
- ANP32B (acidic nuclear phosphoprotein 32 family member B)
- CCNF (cyclin F)
- CDC6 (cell division cycle 6)
- TUBB4B (tubulin beta 4B class IVb)
- SHCBP1 (SHC binding and spindle associated 1)
- RPS4Y1 (ribosomal protein S4 Y-linked 1)
- UPP1 (uridine phosphorylase 1)
- TOP2A (DNA topoisomerase II alpha)
- PNP (purine nucleoside phosphorylase)
